# CRCGN014_HEPG2_3H:H10

Organism: Homo sapiens
Source: Harmonizome dataset Carcinogenome Chemical Perturbation Carcinogenicity Signatures
Set type: small molecule perturbation
Association: gene-small molecule perturbation associations by differential expression of gene following small molecule perturbation
Measurement: gene expression by L1000 assay

UnTrt perturbation at 3 h in HEPG2 (Carcinogenome)

Increased expression (32):
- CHN1 (chimerin 1)
- HERC6 (HECT and RLD domain containing E3 ubiquitin protein ligase family member 6)
- TIMM22 (translocase of inner mitochondrial membrane 22)
- UBQLN2 (ubiquilin 2)
- NOSIP (nitric oxide synthase interacting protein)
- ABCC5 (ATP binding cassette subfamily C member 5)
- CHMP6 (charged multivesicular body protein 6)
- PPARG (peroxisome proliferator activated receptor gamma)
- DNAJB2 (DnaJ heat shock protein family (Hsp40) member B2)
- CYCS (cytochrome c, somatic)
- PEX11A (peroxisomal biogenesis factor 11 alpha)
- TEX10 (testis expressed 10)
- MOK (MOK protein kinase)
- VGLL4 (vestigial like family member 4)
- SSBP2 (single stranded DNA binding protein 2)
- DDR1 (discoidin domain receptor tyrosine kinase 1)
- ABHD6 (abhydrolase domain containing 6, acylglycerol lipase)
- CORO1A (coronin 1A)
- IKBKE (inhibitor of nuclear factor kappa B kinase subunit epsilon)
- RAB21 (RAB21, member RAS oncogene family)
- TSPAN6 (tetraspanin 6)
- CCNF (cyclin F)
- HLA-DRA (major histocompatibility complex, class II, DR alpha)
- LOC122526780 (uncharacterized LOC122526780)
- TCTA (T cell leukemia translocation altered)
- IFI44L (interferon induced protein 44 like)
- AXIN1 (axin 1)
- FHL2 (four and a half LIM domains 2)
- SALL2 (spalt like transcription factor 2)
- WDTC1 (WD and tetratricopeptide repeats 1)
- NR2E1 (nuclear receptor subfamily 2 group E member 1)
- ANO10 (anoctamin 10)

Decreased expression (32):
ST6GALNAC2, FGFR4, SLC25A13, KDM3A, ACOT9, RPS4Y1, PCNA, ADI1, PKIG, TRIB3, DNM1L, MAPK13, SPAG4, PTPRK, DNAJA3, FBXL12, ATP6V1D, ZMIZ1, SLC35F2, ANKRD10, SLC17A1, PPP2R3C, CSK, ELAC2, ITIH1,
UGT2B4, HERPUD1, ACAA1, EDEM1, PDZK1, SLC17A2, SUPV3L1
